Organism: Homo sapiens
Source: Harmonizome dataset DeepCoverMOA Drug Mechanisms of Action
Set type: drug perturbation
Association: gene-small molecule associations by differential expression of gene following small molecule perturbation
Measurement: protein expression by mass spectrometry

High expression (100):
- EME1 (essential meiotic structure-specific endonuclease 1)
- PPP1R15B (protein phosphatase 1 regulatory subunit 15B)
- ADGRF1 (adhesion G protein-coupled receptor F1)
- FAM110C (family with sequence similarity 110 member C)
- ALDH1A3 (aldehyde dehydrogenase 1 family member A3)
- GCH1 (GTP cyclohydrolase 1)
- KIFC3 (kinesin family member C3)
- RUSC2 (RUN and SH3 domain containing 2)
- ENTPD5 (ectonucleoside triphosphate diphosphohydrolase 5)
- DPF1 (double PHD fingers 1)
- FGFBP1 (fibroblast growth factor binding protein 1)
- DONSON (DNA replication fork stabilization factor DONSON)
- PRAG1 (PEAK1 related, kinase-activating pseudokinase 1)
- STC2 (stanniocalcin 2)
- CEP70 (centrosomal protein 70)
- CDK6 (cyclin dependent kinase 6)
- OTUB2 (OTU deubiquitinase, ubiquitin aldehyde binding 2)
- GINS2 (GINS complex subunit 2)
- PET117 (PET117 cytochrome c oxidase chaperone)
- SMAD3 (SMAD family member 3)
- ARSB (arylsulfatase B)
- CETN1 (centrin 1)
- ZNF587B (zinc finger protein 587B)
- SERF2 (small EDRK-rich factor 2)
- ZBTB48 (zinc finger and BTB domain containing 48)
- POLR1H (RNA polymerase I subunit H)
- ALDH1A2 (aldehyde dehydrogenase 1 family member A2)
- SASH1 (SAM and SH3 domain containing 1)
- RXRB (retinoid X receptor beta)
- ABHD15 (abhydrolase domain containing 15)
- GATA2 (GATA binding protein 2)
- RAB5B (RAB5B, member RAS oncogene family)
- H3C15 (H3 clustered histone 15)
- ARHGAP39 (Rho GTPase activating protein 39)
- ADCY5 (adenylate cyclase 5)
- FAM177A1 (family with sequence similarity 177 member A1)
- DNPEP (aspartyl aminopeptidase)
- YIF1A (Yip1 interacting factor homolog A, membrane trafficking protein)
- GDA (guanine deaminase)
- ZBTB38 (zinc finger and BTB domain containing 38)
- MCM9 (minichromosome maintenance 9 homologous recombination repair factor)
- GATC (glutamyl-tRNA amidotransferase subunit C)
- AURKAIP1 (aurora kinase A interacting protein 1)
- CEMIP (cell migration inducing hyaluronidase 1)
- VGF (VGF nerve growth factor inducible)
- ARHGEF4 (Rho guanine nucleotide exchange factor 4)
- INO80D (INO80 complex subunit D)
- TMEM135 (transmembrane protein 135)
- CCNI (cyclin I)
- RPE (ribulose-5-phosphate-3-epimerase)
- ANKRD12 (ankyrin repeat domain 12)
- TMCC3 (transmembrane and coiled-coil domain family 3)
- ZFP90 (ZFP90 zinc finger protein)
- CCDC88A (coiled-coil and HOOK domain protein 88A)
- BOLA1 (bolA family member 1)
- BAG4 (BAG cochaperone 4)
- ARHGEF3 (Rho guanine nucleotide exchange factor 3)
- TRPM7 (transient receptor potential cation channel subfamily M member 7)
- NFYB (nuclear transcription factor Y subunit beta)
- FOSL1 (FOS like 1, AP-1 transcription factor subunit)
- PIGX (phosphatidylinositol glycan anchor biosynthesis class X)
- SOCS6 (suppressor of cytokine signaling 6)
- TSPAN6 (tetraspanin 6)
- SEMA7A (semaphorin 7A (JohnMiltonHagen blood group))
- SYDE1 (synapse defective Rho GTPase activating protein 1)
- TMLHE (trimethyllysine hydroxylase, epsilon)
- TPM1 (tropomyosin 1)
- ZNF706 (zinc finger protein 706)
- PARPBP (PARP1 binding protein)
- PEX7 (peroxisomal biogenesis factor 7)
- GJC1 (gap junction protein gamma 1)
- TBX3 (T-box transcription factor 3)
- FAM241A (family with sequence similarity 241 member A)
- HNRNPH1 (heterogeneous nuclear ribonucleoprotein H1)
- MBLAC2 (metallo-beta-lactamase domain containing 2)
- SLC35B1 (solute carrier family 35 member B1)
- TBC1D22B (TBC1 domain family member 22B)
- HM13 (histocompatibility minor 13)
- BLOC1S3 (biogenesis of lysosomal organelles complex 1 subunit 3)
- GK (glycerol kinase)
- ABAT (4-aminobutyrate aminotransferase)
- RAB38 (RAB38, member RAS oncogene family)
- USP45 (ubiquitin specific peptidase 45)
- CNTROB (centrobin, centriole duplication and spindle assembly protein)
- CBR1 (carbonyl reductase 1)
- GRAMD2B (GRAM domain containing 2B)
- SGO2 (shugoshin 2)
- ZSCAN26 (zinc finger and SCAN domain containing 26)
- TANC2 (tetratricopeptide repeat, ankyrin repeat and coiled-coil containing 2)
- OSBP2 (oxysterol binding protein 2)
- SDCCAG8 (SHH signaling and ciliogenesis regulator SDCCAG8)
- HMGCR (3-hydroxy-3-methylglutaryl-CoA reductase)
- DYNC2I1 (dynein 2 intermediate chain 1)
- MID1 (midline 1)
- FURIN (furin, paired basic amino acid cleaving enzyme)
- AFAP1L1 (actin filament associated protein 1 like 1)
- CDC42EP3 (CDC42 effector protein 3)
- BDP1 (BDP1 general transcription factor IIIB subunit)
- CENPM (centromere protein M)
- CFAP58 (cilia and flagella associated protein 58)

Low expression (100):
- TTLL4 (tubulin tyrosine ligase like 4)
- ZNF711 (ZFX family zinc finger ZNF711)
- AHR (aryl hydrocarbon receptor)
- GPRC5C (G protein-coupled receptor class C group 5 member C)
- INO80B (INO80 complex subunit B)
- P3H2 (prolyl 3-hydroxylase 2)
- RBX1 (ring-box 1)
- TLE5 (TLE family member 5, transcriptional modulator)
- PUS10 (pseudouridine synthase 10)
- HSP90AA4P (heat shock protein 90 alpha family class A member 4, pseudogene)
- PHLDB3 (pleckstrin homology like domain family B member 3)
- DGKE (diacylglycerol kinase epsilon)
- CNNM1 (cyclin and CBS domain divalent metal cation transport mediator 1)
- CTU1 (cytosolic thiouridylase subunit 1)
- ARG2 (arginase 2)
- HSPB1 (heat shock protein family B (small) member 1)
- FBXL8 (F-box and leucine rich repeat protein 8)
- RTN2 (reticulon 2)
- NOL3 (nucleolar protein 3)
- TMC4 (transmembrane channel like 4)
- GLRX (glutaredoxin)
- MOCS1 (molybdenum cofactor synthesis 1)
- ZNF777 (zinc finger protein 777)
- METTL22 (methyltransferase 22, Kin17 lysine)
- CYBA (cytochrome b-245 alpha chain)
- KCNK1 (potassium two pore domain channel subfamily K member 1)
- CD58 (CD58 molecule)
- TACSTD2 (tumor associated calcium signal transducer 2)
- SH2B3 (SH2B adaptor protein 3)
- RPL26 (ribosomal protein L26)
- NEBL (nebulette)
- MARCHF7 (membrane associated ring-CH-type finger 7)
- FAAH (fatty acid amide hydrolase)
- TMCO6 (transmembrane and coiled-coil domains 6)
- ZNF587 (zinc finger protein 587)
- DPY19L4 (dpy-19 like 4)
- CERCAM (cerebral endothelial cell adhesion molecule)
- ACTMAP (actin maturation protease)
- TAF10 (TATA-box binding protein associated factor 10)
- ERBIN (erbb2 interacting protein)
- AGO1 (argonaute RISC component 1)
- SLC9B2 (solute carrier family 9 member B2)
- KIAA0232 (KIAA0232)
- NTAN1 (N-terminal asparagine amidase)
- COMMD9 (COMM domain containing 9)
- JPT1 (Jupiter microtubule associated homolog 1)
- MBNL2 (muscleblind like splicing regulator 2)
- RPAIN (RPA interacting protein)
- VPS37B (VPS37B subunit of ESCRT-I)
- PVR (PVR cell adhesion molecule)
- PRMT2IP (PRMT2 interacting protein)
- NRF1 (nuclear respiratory factor 1)
- CDIN1 (CDAN1 interacting nuclease 1)
- KLF3 (KLF transcription factor 3)
- HMGXB3 (HMG-box containing 3)
- CWF19L2 (CWF19 like cell cycle control factor 2)
- ZDHHC23 (zDHHC palmitoyltransferase 23)
- CELSR2 (cadherin EGF LAG seven-pass G-type receptor 2)
- FAM120C (family with sequence similarity 120 member C)
- MDM4 (MDM4 regulator of p53)
- ACTR1B (actin related protein 1B)
- ATXN7L3 (ataxin 7 like 3)
- TSLIG3B (tRNA splicing ligase complex subunit 3B)
- MMADHC (metabolism of cobalamin associated D)
- B3GLCT (beta 3-glucosyltransferase)
- SUMO1 (small ubiquitin like modifier 1)
- ANKRD40 (ankyrin repeat domain 40)
- NOP10 (NOP10 ribonucleoprotein)
- GEMIN6 (gem nuclear organelle associated protein 6)
- DGCR2 (DiGeorge syndrome critical region gene 2)
- PANK1 (pantothenate kinase 1)
- ARL6 (ARF like GTPase 6)
- DKK1 (dickkopf Wnt signaling pathway inhibitor 1)
- KLHL15 (kelch like family member 15)
- HLA-B (major histocompatibility complex, class I, B)
- ADCY10 (adenylate cyclase 10)
- NEIL3 (nei like DNA glycosylase 3)
- TMSB10 (thymosin beta 10)
- VMP1 (vacuole membrane protein 1)
- DHDDS (dehydrodolichyl diphosphate synthase subunit)
- GET1 (guided entry of tail-anchored proteins factor 1)
- MARCKSL1 (MARCKS like 1)
- S100A6 (S100 calcium binding protein A6)
- SLC6A8 (solute carrier family 6 member 8)
- BOD1 (biorientation of chromosomes in cell division 1)
- IRF6 (interferon regulatory factor 6)
- UQCRQ (ubiquinol-cytochrome c reductase complex III subunit VII)
- GNPTG (N-acetylglucosamine-1-phosphate transferase subunit gamma)
- CRIPT (CXXC repeat containing interactor of PDZ3 domain)
- RAC2 (Rac family small GTPase 2)
- ZNF691 (zinc finger protein 691)
- ADCY3 (adenylate cyclase 3)
- ZGPAT (zinc finger CCCH-type and G-patch domain containing)
- TMEM120B (transmembrane protein 120B)
- JAG1 (jagged canonical Notch ligand 1)
- ARFIP1 (ARF interacting protein 1)
- SRGAP3 (SLIT-ROBO Rho GTPase activating protein 3)
- FOXC1 (forkhead box C1)
- CISD3 (CDGSH iron sulfur domain 3)
- BRSK1 (BR serine/threonine kinase 1)

Set: CBIO
Link: https://pubchem.ncbi.nlm.nih.gov/compound/2781852
